Organism: Homo sapiens
Source: Harmonizome dataset Tahoe Therapeutics Tahoe 100M Perturbation Atlas
Set type: drug perturbation
Association: gene-drug perturbation associations by differential expression of gene following drug perturbation
Measurement: gene expression by RNA-seq

Increased expression (100):
- HSP90B1 (heat shock protein 90 beta family member 1)
- HSP90AA1 (heat shock protein 90 alpha family class A member 1)
- PDE4D (phosphodiesterase 4D)
- LDHA (lactate dehydrogenase A)
- CEACAM5 (CEA cell adhesion molecule 5)
- BZW1 (basic leucine zipper and W2 domains 1)
- KRT7 (keratin 7)
- CAV1 (caveolin 1)
- RPLP0 (ribosomal protein lateral stalk subunit P0)
- AKAP12 (A-kinase anchoring protein 12)
- ENO1 (enolase 1)
- GRAMD1B (GRAM domain containing 1B)
- MYOF (myoferlin)
- PM20D1 (peptidase M20 domain containing 1)
- SEC61G (SEC61 translocon subunit gamma)
- IFI6 (interferon alpha inducible protein 6)
- CCND1 (cyclin D1)
- FNDC3A (fibronectin type III domain containing 3A)
- KRT18 (keratin 18)
- IGF2 (insulin like growth factor 2)
- WWOX (WW domain containing oxidoreductase)
- BCAR3 (BCAR3 adaptor protein, NSP family member)
- NQO1 (NAD(P)H quinone dehydrogenase 1)
- EIF5B (eukaryotic translation initiation factor 5B)
- SCEL (sciellin)
- VEGFC (vascular endothelial growth factor C)
- DHX32 (DEAH-box helicase 32 (putative))
- MBNL1 (muscleblind like splicing regulator 1)
- RPL30 (ribosomal protein L30)
- GPHN (gephyrin)
- GULP1 (GULP PTB domain containing engulfment adaptor 1)
- HSPD1 (heat shock protein family D (Hsp60) member 1)
- ZRANB2 (zinc finger RANBP2-type containing 2)
- TTC3 (tetratricopeptide repeat domain 3)
- EIF2S2 (eukaryotic translation initiation factor 2 subunit beta)
- OCIAD2 (OCIA domain containing 2)
- NR3C1 (nuclear receptor subfamily 3 group C member 1)
- STAT3 (signal transducer and activator of transcription 3)
- HSPA5 (heat shock protein family A (Hsp70) member 5)
- PDIA3 (protein disulfide isomerase family A member 3)
- RPL9 (ribosomal protein L9)
- ATF6 (activating transcription factor 6)
- NAALADL2 (N-acetylated alpha-linked acidic dipeptidase like 2)
- MPP2 (MAGUK p55 scaffold protein 2)
- GPAT3 (glycerol-3-phosphate acyltransferase 3)
- MYL12A (myosin light chain 12A)
- PA2G4 (proliferation-associated 2G4)
- GFPT1 (glutamine--fructose-6-phosphate transaminase 1)
- IMMP2L (inner mitochondrial membrane peptidase subunit 2)
- MAGEA4 (MAGE family member A4)
- ATAD1 (ATPase family AAA domain containing 1)
- DST (dystonin)
- DNAJC10 (DnaJ heat shock protein family (Hsp40) member C10)
- EIF2AK2 (eukaryotic translation initiation factor 2 alpha kinase 2)
- RPL7 (ribosomal protein L7)
- TPT1 (tumor protein, translationally-controlled 1)
- KCNK1 (potassium two pore domain channel subfamily K member 1)
- ITSN2 (intersectin 2)
- CCSER1 (coiled-coil serine rich protein 1)
- NTN4 (netrin 4)
- PITPNC1 (phosphatidylinositol transfer protein cytoplasmic 1)
- SPCS3 (signal peptidase complex subunit 3)
- LNPEP (leucyl and cystinyl aminopeptidase)
- FSIP2 (fibrous sheath interacting protein 2)
- ARPC1B (actin related protein 2/3 complex subunit 1B)
- CEMIP (cell migration inducing hyaluronidase 1)
- ID1 (inhibitor of DNA binding 1)
- CADPS2 (calcium dependent secretion activator 2)
- DTNB (dystrobrevin beta)
- TASOR2 (transcription activation suppressor family member 2)
- SH3KBP1 (SH3 domain containing kinase binding protein 1)
- ETS1 (ETS proto-oncogene 1, transcription factor)
- PDLIM5 (PDZ and LIM domain 5)
- S100A11 (S100 calcium binding protein A11)
- SMURF2 (SMAD specific E3 ubiquitin protein ligase 2)
- NUCKS1 (nuclear casein kinase and cyclin dependent kinase substrate 1)
- CDR2 (cerebellar degeneration related protein 2)
- KRT19 (keratin 19)
- IRS2 (insulin receptor substrate 2)
- SET (SET nuclear proto-oncogene)
- ZEB1 (zinc finger E-box binding homeobox 1)
- ZC3HAV1 (zinc finger CCCH-type containing, antiviral 1)
- XRRA1 (X-ray radiation resistance associated 1)
- CLYBL (citramalyl-CoA lyase)
- RBFOX2 (RNA binding fox-1 homolog 2)
- SAMD12 (sterile alpha motif domain containing 12)
- MTDH (metadherin)
- ALCAM (activated leukocyte cell adhesion molecule)
- YWHAB (tyrosine 3-monooxygenase/tryptophan 5-monooxygenase activation protein beta)
- ABCE1 (ATP binding cassette subfamily E member 1)
- ABHD3 (abhydrolase domain containing 3, phospholipase)
- TMED3 (transmembrane p24 trafficking protein 3)
- HM13 (histocompatibility minor 13)
- ADGRG6 (adhesion G protein-coupled receptor G6)
- WDR43 (WD repeat domain 43)
- CCAR1 (cell division cycle and apoptosis regulator 1)
- TMED2 (transmembrane p24 trafficking protein 2)
- PSMD1 (proteasome 26S subunit, non-ATPase 1)
- CAPN7 (calpain 7)
- RIMS2 (regulating synaptic membrane exocytosis 2)

Decreased expression (100):
- FTH1 (ferritin heavy chain 1)
- NDRG1 (N-myc downstream regulated 1)
- CES1 (carboxylesterase 1)
- MCL1 (MCL1 apoptosis regulator, BCL2 family member)
- CD55 (CD55 molecule (Cromer blood group))
- ASPH (aspartate beta-hydroxylase)
- LAMC2 (laminin subunit gamma 2)
- EGR1 (early growth response 1)
- PTGS2 (prostaglandin-endoperoxide synthase 2)
- H1-0 (H1.0 linker histone)
- TBC1D22A (TBC1 domain family member 22A)
- CAMTA1 (calmodulin binding transcription activator 1)
- SOD2 (superoxide dismutase 2)
- SPAG9 (sperm associated antigen 9)
- CXCL8 (C-X-C motif chemokine ligand 8)
- GCLC (glutamate-cysteine ligase catalytic subunit)
- FHIP1A (FHF complex subunit HOOK interacting protein 1A)
- VMP1 (vacuole membrane protein 1)
- LAMA4 (laminin subunit alpha 4)
- HDLBP (high density lipoprotein binding protein)
- SRRM2 (serine/arginine repetitive matrix 2)
- RUNX1 (RUNX family transcription factor 1)
- LOC112694756 (uncharaterized LOC112694756)
- TMEM165 (transmembrane protein 165)
- SHANK2 (SH3 and multiple ankyrin repeat domains 2)
- IGFBP3 (insulin like growth factor binding protein 3)
- USP34 (ubiquitin specific peptidase 34)
- PHLDA1 (pleckstrin homology like domain family A member 1)
- ASH1L (ASH1 like histone lysine methyltransferase)
- ERRFI1 (ERBB receptor feedback inhibitor 1)
- RPS6 (ribosomal protein S6)
- PATJ (PATJ crumbs cell polarity complex component)
- OSMR (oncostatin M receptor)
- SBF2 (SET binding factor 2)
- CCNL1 (cyclin L1)
- MT2A (metallothionein 2A)
- FZR1 (fizzy and cell division cycle 20 related 1)
- BIRC6 (baculoviral IAP repeat containing 6)
- TXNRD1 (thioredoxin reductase 1)
- PLEC (plectin)
- LRP1B (LDL receptor related protein 1B)
- GRB10 (growth factor receptor bound protein 10)
- WASF2 (WASP family member 2)
- TMSB10 (thymosin beta 10)
- PPP6R3 (protein phosphatase 6 regulatory subunit 3)
- EFNA5 (ephrin A5)
- HERC4 (HECT and RLD domain containing E3 ubiquitin protein ligase 4)
- EGFR (epidermal growth factor receptor)
- HIVEP2 (HIVEP zinc finger 2)
- UBE2D3 (ubiquitin conjugating enzyme E2 D3)
- OGA (O-GlcNAcase)
- EPAS1 (endothelial PAS domain protein 1)
- PTMA (prothymosin alpha)
- MYH9 (myosin heavy chain 9)
- MCTP1 (multiple C2 and transmembrane domain containing 1)
- RAP1B (RAP1B, member of RAS oncogene family)
- PTPRJ (protein tyrosine phosphatase receptor type J)
- CNOT1 (CCR4-NOT transcription complex subunit 1)
- NABP1 (nucleic acid binding protein 1)
- LAMB3 (laminin subunit beta 3)
- ANO6 (anoctamin 6)
- PTPRM (protein tyrosine phosphatase receptor type M)
- KLC1 (kinesin light chain 1)
- GPC6 (glypican 6)
- EZR (ezrin)
- ELL2 (elongation factor for RNA polymerase II 2)
- NAMPT (nicotinamide phosphoribosyltransferase)
- ARIH1 (ariadne RBR E3 ubiquitin protein ligase 1)
- AGAP1 (ArfGAP with GTPase domain, ankyrin repeat and PH domain 1)
- ARL5B (ARF like GTPase 5B)
- VOPP1 (VOPP1 WW domain binding protein)
- PRRC2C (proline rich coiled-coil 2C)
- TPD52 (tumor protein D52)
- AKR1C1 (aldo-keto reductase family 1 member C1)
- ABLIM1 (actin binding LIM protein 1)
- NGLY1 (N-glycanase 1)
- FRMD4B (FERM domain containing 4B)
- YWHAZ (tyrosine 3-monooxygenase/tryptophan 5-monooxygenase activation protein zeta)
- MARK3 (microtubule affinity regulating kinase 3)
- P4HB (prolyl 4-hydroxylase subunit beta)
- PTPN12 (protein tyrosine phosphatase non-receptor type 12)
- SLC38A1 (solute carrier family 38 member 1)
- RASA2 (RAS p21 protein activator 2)
- NF1 (neurofibromin 1)
- SLCO4A1 (solute carrier organic anion transporter family member 4A1)
- CYP24A1 (cytochrome P450 family 24 subfamily A member 1)
- KMT2A (lysine methyltransferase 2A)
- MORF4L2 (mortality factor 4 like 2)
- RICTOR (RPTOR independent companion of MTOR complex 2)
- OGT (O-linked N-acetylglucosamine (GlcNAc) transferase)
- ROBO1 (roundabout guidance receptor 1)
- RBPJ (recombination signal binding protein for immunoglobulin kappa J region)
- FLNB (filamin B)
- PAPOLA (poly(A) polymerase alpha)
- USP9X (ubiquitin specific peptidase 9 X-linked)
- AGO2 (argonaute RISC catalytic component 2)
- ANXA2 (annexin A2)
- KCMF1 (potassium channel modulatory factor 1)
- CUX1 (cut like homeobox 1)
- NCOA2 (nuclear receptor coactivator 2)

Set: Lenalidomide (hemihydrate)_NCI-H1573
Lenalidomide (hemihydrate) perturbation in NCI-H1573 cell line (Tahoe Therapeutics)
